Gene set: CRCGN017_MCF10A.WT.HP_24H:O05
Species: Homo sapiens
Database: Harmonizome dataset Carcinogenome Chemical Perturbation Carcinogenicity Signatures
Description: UnTrt perturbation at 24 h in MCF10A.WT.HP (Carcinogenome)
Set type: small molecule perturbation
Association: gene-small molecule perturbation associations by differential expression of gene following small molecule perturbation
Measurement: gene expression by L1000 assay

Increased expression (60):
PPARG CXCR4 ST3GAL5 SUV39H1 IGFBP3 WDR7 SUPV3L1 GPER1 CCP110 SOX2 FIS1 COMP MAMLD1 CDK5R1 BAMBI ABCA4 GUCY1B1 EGF CSRNP3 KIAA0319 CUZD1 SPIN2B AADAC CFAP69 LECT2
CYP7B1 RBPJL ADH1A ADGRL4 ZW10 NUAK1 CILP LY6H EMCN MYF5 TLR4 LDOC1 BAAT ITIH1 VEGFD PARM1 KCNJ8 ZNF8 ANGPTL3 KCNIP2 THAP10 HTR1B SLC6A12 SLC17A2 SPX
ADH1B DGKB F13B SEC14L5 REG3A OR3A3 AKR1C4 RLN2 SLC6A5 ECM2

Decreased expression (43):
HMG20B, KRT14, PRPF4, COG2, PSMB8, CDKN1B, UFM1, HSPA1A, SCYL3, AKT1, TES, PLK1, MSMO1, CYCS, TUBA4A, VDAC1, GNPAT, VAT1, GMPPA, PIAS3, SLC7A5, ANO10, MAPK13, LRP10, TLCD3A,
PLOD3, SEC61A1, SPAG7, PSMD2, MVP, STXBP1, INPPL1, GFUS, TNIP1, ETFB, KIF2C, ARF1, TRAPPC3, CCT3, HDHD3, STXBP2, ABITRAM, HSPB1
